# Pitavastatin (Calcium)_J82

Organism: Homo sapiens
Source: Harmonizome dataset Tahoe Therapeutics Tahoe 100M Perturbation Atlas
Set type: drug perturbation
Association: gene-drug perturbation associations by differential expression of gene following drug perturbation
Measurement: gene expression by RNA-seq

Pitavastatin (Calcium) perturbation in J82 cell line (Tahoe Therapeutics)

Increased expression (100):
MT2A, FTL, MYH9, HSP90B1, HLA-B, ENO1, HSPA5, PTMA, TPT1, TMSB10, HSP90AA1, PLOD2, AKAP12, VIM, HSP90AB1, HNRNPA2B1, FLNB, CAVIN1, RPL35A, RPS6, PPP1R15A, RPS3, B2M, CALR, RPS8,
PGK1, RPLP2, ADM, RPL26, GBE1, EIF1, NAMPT, SET, KLF7, TMSB4X, HNRNPH1, TPI1, YWHAB, AHNAK, RPL37, RPL12, PLEC, PLIN2, LMNA, RPL23, RPL7A, H1-4, ZNF841, NAP1L1, INTS6,
RPL11, NPM1, RPL31, RPLP1, EZR, YWHAZ, RPL37A, CD44, RPL35, HLA-A, HLA-E, SF3B2, PKM, ARL6IP1, ANXA1, COL5A1, SEPTIN9, EIF2S2, TPM4, RPS12, KRT18, LDHA, KPNB1, ANGPTL4, RALY,
PTPRF, HMGB2, TPM3, IFI6, S100A6, MYL6, KLF6, SRRM2, CALM1, GOLGB1, RPS17, CAP1, HNRNPA1, CALM2, RPS27A, DNAJA1, KRT8, RRBP1, RPS29, TLN1, COX4I1, RPS16, PSMA7, EDF1, BZW1

Decreased expression (100):
IGFBP3, FTH1, TRIO, ERBIN, POTEF, RBMS3, ASAP1, TXNRD1, EXT1, NALF1, DLG1, FOSL1, OSMR, PTBP3, PHLDB2, GLS2, CRIM1, LATS2, FN1, UGCG, F3, TGFB2, ETS1, PLCB4, DDAH1,
PTPN14, VEGFC, SMURF2, VGLL3, ABCA1, DIAPH3, IMMP2L, CCNL1, TSC22D2, LIMCH1, SAMD12, SEMA5A, ADAM9, RICTOR, TEAD1, NEK7, AKT3, TPM1, ABI3BP, ANKRD28, CCBE1, FRMD6, TMEM178B, PAN3, PPME1,
TAPBP, ZNF207, ZNF91, U2SURP, NF1, TBL1XR1, UBA6, CCDC14, TENT4A, SULF1, MARCHF7, IL6ST, PDS5B, ELL2, GRAMD2B, PBX3, SRGAP1, NECTIN3, FNDC3B, ZNF462, MAML2, AXL, PKP4, CNOT1, STARD13,
MBNL2, ZMYM2, PRRC2A, EGFR, ECT2, PIAS2, WAC, NUP153, UBE2E2, GMPS, TFPI, ITCH, SEMA3C, DCBLD2, GAPDH, FNIP1, SCAF11, FXR1, GLIS3, WNT5B, KPNA4, HP1BP3, NUP58, PTBP2, LGALS3BP
